LJP005 MCF10A 24H-crizotinib-10
Homo sapiens, Enrichr library LINCS L1000 Chem Pert

Set type: genes differentially expressed after treatment with a drug or compound
Resource: https://clue.io/

Up-regulated or higher (104):
- RABGAP1L (RAB GTPase activating protein 1 like)
- EGR1 (early growth response 1)
- MSMO1 (methylsterol monooxygenase 1)
- BHLHE41 (basic helix-loop-helix family member e41)
- MAN1A1 (mannosidase alpha class 1A member 1)
- CREBL2 (cAMP responsive element binding protein like 2)
- RPS4Y1 (ribosomal protein S4 Y-linked 1)
- HSPB8 (heat shock protein family B (small) member 8)
- ADCY9 (adenylate cyclase 9)
- CLU (clusterin)
- ALDH2 (aldehyde dehydrogenase 2 family member)
- FUCA1 (alpha-L-fucosidase 1)
- IL6ST (interleukin 6 cytokine family signal transducer)
- AKR1C1 (aldo-keto reductase family 1 member C1)
- PLIN1 (perilipin 1)
- NEAT1 (nuclear paraspeckle assembly transcript 1)
- TMT1A (thiol methyltransferase 1A)
- SERPINB3 (serpin family B member 3)
- KRT19 (keratin 19)
- BTG2 (BTG anti-proliferation factor 2)
- PTGDS (prostaglandin D2 synthase)
- ZNF91 (zinc finger protein 91)
- GLRX (glutaredoxin)
- RBPMS (RNA binding protein, mRNA processing factor)
- PPL (periplakin)
- PPARG (peroxisome proliferator activated receptor gamma)
- TRAK2 (trafficking kinesin protein 2)
- GSTM3 (glutathione S-transferase mu 3)
- SELENBP1 (selenium binding protein 1)
- TSC22D3 (TSC22 domain family member 3)
- CREB1 (cAMP responsive element binding protein 1)
- SELENOP (selenoprotein P)
- CD36 (CD36 molecule (CD36 blood group))
- CA12 (carbonic anhydrase 12)
- LDLR (low density lipoprotein receptor)
- PCOLCE2 (procollagen C-endopeptidase enhancer 2)
- NUPR1 (nuclear protein 1, transcriptional regulator)
- BNIP3L (BCL2 interacting protein 3 like)
- MCOLN1 (mucolipin TRP cation channel 1)
- KDM3A (lysine demethylase 3A)
- LCN2 (lipocalin 2)
- TGFBR3 (transforming growth factor beta receptor 3)
- YPEL5 (yippee like 5)
- DDX3Y (DEAD-box helicase 3 Y-linked)
- CBLB (Cbl proto-oncogene B)
- PTN (pleiotrophin)
- CHRDL1 (chordin like 1)
- SKAP2 (src kinase associated phosphoprotein 2)
- DEFB1 (defensin beta 1)
- AOX1 (aldehyde oxidase 1)
- CFLAR (CASP8 and FADD like apoptosis regulator)
- DUSP5 (dual specificity phosphatase 5)
- KRT23 (keratin 23)
- MFAP5 (microfibril associated protein 5)
- WDTC1 (WD and tetratricopeptide repeats 1)
- ADH1B (alcohol dehydrogenase 1B (class I), beta polypeptide)
- CEBPA (CCAAT enhancer binding protein alpha)
- HMGCS1 (3-hydroxy-3-methylglutaryl-CoA synthase 1)
- KRT6A (keratin 6A)
- PTGES (prostaglandin E synthase)
- KDM5D (lysine demethylase 5D)
- RGS1 (regulator of G protein signaling 1)
- CYP51A1 (cytochrome P450 family 51 subfamily A member 1)
- CXCL12 (C-X-C motif chemokine ligand 12)
- KLK6 (kallikrein related peptidase 6)
- RBP4 (retinol binding protein 4)
- ATXN1 (ataxin 1)
- MAF (MAF bZIP transcription factor)
- GPX3 (glutathione peroxidase 3)
- FOSB (FosB proto-oncogene, AP-1 transcription factor subunit)
- TYRP1 (tyrosinase related protein 1)
- SIDT2 (SID1 transmembrane family member 2)
- SRPX (sushi repeat containing protein X-linked)
- MAGEA3 (MAGE family member A3)
- GSDME (gasdermin E)
- C2CD2L (C2CD2 like)
- TXNIP (thioredoxin interacting protein)
- PIP5K1B (phosphatidylinositol-4-phosphate 5-kinase type 1 beta)
- MAOB (monoamine oxidase B)
- GAGE3
- MUC1 (mucin 1, cell surface associated)
- KLHL21 (kelch like family member 21)
- BHMT2 (betaine--homocysteine S-methyltransferase 2)
- SYNE3 (spectrin repeat containing nuclear envelope family member 3)
- FOLR1 (folate receptor alpha)
- NCF2 (neutrophil cytosolic factor 2)
- SYNE2 (spectrin repeat containing nuclear envelope protein 2)
- TRIM29 (tripartite motif containing 29)
- KRT6B (keratin 6B)
- FGFR3 (fibroblast growth factor receptor 3)
- ATM (ATM serine/threonine kinase)
- MAGEA6 (MAGE family member A6)
- QPCT (glutaminyl-peptide cyclotransferase)
- FKBP14 (FKBP prolyl isomerase 14)
- AIM2 (absent in melanoma 2)
- PLAAT3 (phospholipase A and acyltransferase 3)
- EIF1AY (eukaryotic translation initiation factor 1A Y-linked)
- HACD1 (3-hydroxyacyl-CoA dehydratase 1)
- ADIRF (adipogenesis regulatory factor)
- DUSP1 (dual specificity phosphatase 1)
- SOX9 (SRY-box transcription factor 9)
- AMIGO2 (adhesion molecule with Ig like domain 2)
- TPP1 (tripeptidyl peptidase 1)
- AGR2 (anterior gradient 2, protein disulphide isomerase family member)

Down-regulated or lower (46):
ABCE1, AGPAT5, ATAD2, CLEC2B, CSE1L, F3, GINS2, GOLM1, HAT1, HSPD1, IARS1, ID1, KIF20A, MB, MCM6, MCM7, MELK, MYBL2, MYBPC1, NREP, NUP85, NUSAP1, PARP2, PBX3, PCLAF,
PHGDH, PLK1, PODXL, POSTN, PRPF4, PSAT1, PSPH, QDPR, RFC2, RFC3, RRM2, SERPINE1, SMAD1, SNAP25, SULF1, TAGLN, TBC1D4, TMPO, TNNT1, UBR7, YBX3
